Organism: Homo sapiens
Source: Enrichr library LINCS L1000 Chem Pert
Set type: genes differentially expressed after treatment with a drug or compound
Resource: https://clue.io/

Up-regulated or higher (87):
- CASC3 (CASC3 exon junction complex subunit)
- NUP214 (nucleoporin 214)
- ARL4A (ARF like GTPase 4A)
- AURKA (aurora kinase A)
- ASCL3 (achaete-scute family bHLH transcription factor 3)
- CLDN18 (claudin 18)
- NOP14-AS1 (NOP14 antisense RNA 1)
- CAMK2G (calcium/calmodulin dependent protein kinase II gamma)
- C6orf62 (chromosome 6 open reading frame 62)
- XPNPEP2 (X-prolyl aminopeptidase 2)
- BMP7 (bone morphogenetic protein 7)
- COL10A1 (collagen type X alpha 1 chain)
- AKR1B1 (aldo-keto reductase family 1 member B)
- IFNA14 (interferon alpha 14)
- ACAA2 (acetyl-CoA acyltransferase 2)
- DNAH3 (dynein axonemal heavy chain 3)
- ABCA6 (ATP binding cassette subfamily A member 6)
- DNAJC12 (DnaJ heat shock protein family (Hsp40) member C12)
- ELK1 (ETS transcription factor ELK1)
- CD4 (CD4 molecule)
- ENC1 (ectodermal-neural cortex 1)
- ABHD2 (abhydrolase domain containing 2, acylglycerol lipase)
- AKR1A1 (aldo-keto reductase family 1 member A1)
- CEP83 (centrosomal protein 83)
- ADAM17 (ADAM metallopeptidase domain 17)
- CCHCR1 (coiled-coil alpha-helical rod protein 1)
- RAC2 (Rac family small GTPase 2)
- RASGRF1 (Ras protein specific guanine nucleotide releasing factor 1)
- CLCNKB (chloride voltage-gated channel Kb)
- BAX (BCL2 associated X, apoptosis regulator)
- DDIT4 (DNA damage inducible transcript 4)
- ELAVL2 (ELAV like RNA binding protein 2)
- DRD1 (dopamine receptor D1)
- IL21R (interleukin 21 receptor)
- PUF60 (poly(U) binding splicing factor 60)
- EPRS1 (glutamyl-prolyl-tRNA synthetase 1)
- UBQLN2 (ubiquilin 2)
- LOC440434
- TATDN2 (TatD DNase domain containing 2)
- COPZ1 (coat protein complex I subunit zeta 1)
- CREB3L1 (cAMP responsive element binding protein 3 like 1)
- ALDH9A1 (aldehyde dehydrogenase 9 family member A1)
- ARPC2 (actin related protein 2/3 complex subunit 2)
- HADHA (hydroxyacyl-CoA dehydrogenase trifunctional multienzyme complex subunit alpha)
- SLC5A6 (solute carrier family 5 member 6)
- DOCK6 (dedicator of cytokinesis 6)
- BBS4 (Bardet-Biedl syndrome 4)
- GAPDH (glyceraldehyde-3-phosphate dehydrogenase)
- STXBP1 (syntaxin binding protein 1)
- ARSD (arylsulfatase D)
- DDB2 (damage specific DNA binding protein 2)
- STK39 (serine/threonine kinase 39)
- ATG9A (autophagy related 9A)
- CAPZA2 (capping actin protein of muscle Z-line subunit alpha 2)
- XBP1 (X-box binding protein 1)
- KBTBD2 (kelch repeat and BTB domain containing 2)
- CDC40 (cell division cycle 40)
- ESR1 (estrogen receptor 1)
- ARHGAP25 (Rho GTPase activating protein 25)
- DNASE2 (deoxyribonuclease 2, lysosomal)
- P4HTM (prolyl 4-hydroxylase, transmembrane)
- AP1M2 (adaptor related protein complex 1 subunit mu 2)
- EPN2 (epsin 2)
- RASA1 (RAS p21 protein activator 1)
- KDSR (3-ketodihydrosphingosine reductase)
- ABCA5 (ATP binding cassette subfamily A member 5)
- REX1BD (required for excision 1-B domain containing)
- NOSIP (nitric oxide synthase interacting protein)
- HLF (HLF transcription factor, PAR bZIP family member)
- CREB1 (cAMP responsive element binding protein 1)
- APLNR (apelin receptor)
- HLTF (helicase like transcription factor)
- NPRL3 (NPR3 like, GATOR1 complex subunit)
- UBE2C (ubiquitin conjugating enzyme E2 C)
- ASB4 (ankyrin repeat and SOCS box containing 4)
- AFM (afamin)
- HEBP1 (heme binding protein 1)
- APOE (apolipoprotein E)
- ITGAE (integrin subunit alpha E)
- ATP6V0A1 (ATPase H+ transporting V0 subunit a1)
- RRN3 (RNA polymerase I transcription factor RRN3)
- B4GALT1 (beta-1,4-galactosyltransferase 1)
- NR1H2 (nuclear receptor subfamily 1 group H member 2)
- ANKLE2 (ankyrin repeat and LEM domain containing 2)
- ATP6AP2 (ATPase H+ transporting accessory protein 2)
- ASMT (acetylserotonin O-methyltransferase)
- CALD1 (caldesmon 1)

Down-regulated or lower (32):
PSMA7 PTGDR DMAC2 NR2E3 CPNE6 DNAJC6 CRB1 FAM234B ZSCAN2 ZSCAN18 CPOX TSPAN4 ZMIZ1 CDK17 CDC14A FAT1 PVR ITGB5 PVALB IL17RC COX7A2 CALU CLEC16A DPF2 PTBP2
CACNB2 SASH3 KDM6A ADAMTS7 SMNDC1 COX7B ASPH

Set: CPC011 A549 24H-cytarabine-10.0
